Organism: Homo sapiens
Source: Enrichr library L1000 Kinase and GPCR Perturbations
Set type: genes differentially expressed after knockdown, knockout, mutation or overexpression of the named gene
Resource: https://clue.io/

Up-regulated or higher (300):
DAB1 RFPL2 SCLY SLC25A30 KDM4A CHRNA10 KRT84 PFDN4 RREB1 MUSK TUBB6 DNAJC16 EYA3 EDA NEURL1 USP22 ZNF142 CBLB EVL LIMS2 KCNJ5 CYP2C19 B3GAT1 PLEKHA8P1 IL5RA
EXD2 TRAPPC10 ZFP64 SP100 JMJD7 PLOD3 TK2 ZNF124 CACNG5 SIGLEC7 SZT2 GPR50 SLC18A1 TEX13B SSX3 HS3ST3B1 ADAM5 SCTR NOS1 BICDL1 RABEP2 CRYGB AURKA OR52A1 AKIRIN2-AS1
SMIM8 LMO7 AIP TMLHE BEST1 TFDP3 SLC66A1 CD226 MAGOH2P FBXO11 LOC145678 ELK1 IBTK ZBTB7A TAS2R4 CXCR6 PRY RTEL1 KCNA4 HES2 CYSLTR2 RNLS NDUFA5 OR5I1 KRT38
WDR74 ANKRD40CL IRF3 TAF6L ADARB2 FSTL4 IKBKE DLX4 RAB11FIP2 DDR1-DT TRAFD1 PHAF1 ATF7 PSEN2 MAP3K19 HHAT LGALS4 MIER2 ZBTB39 CROCC PGP MBL1P RPS15 INPP1 ZNF280A
CTLA4 FMO6P SORCS3 TBC1D2B ERICH1 TRD TMEM94 PRKG2 ZNF688 ZNF335 PCCA LY6G6E CD5L MAP1A AMHR2 SNRNP27 SEMA4G GJB4 TCP10L VPS45 PDCD2 MRM1 RPL19 PRO2012 GLP1R
ASB7 KRT12 KLF12 ITPKC CLCN7 ANGEL2 DLX6 COX10 DKFZP434C153 NSMAF PRDM5 NKAIN1 BTN2A3P ADAM20 LINC03124 LRCH1 IKZF1 DVL2 LOC100130741 TP63 C14orf93 PPM1A PHKG2 ZNF3 IQSEC2
H2BC15 ZZEF1 LINC01711 RPS20 XKR8 NPAT B4GALT7 OR12D2 TNFRSF4 SCN10A HTR6 SKIC3 LINC01565 ATG13 LPAL2 RAB3IL1 BCL2L2 S100G PIBF1 NDST2 TNPO2 GP6 NPY6RP NENF SLC25A46
GUCY2C NHERF4 RNF5 GRIN2C ZNF324B PKD1 AFF2 OR7E19P ALOXE3 RBMY2FP ESRRA JAK3 THAP3 WSCD2 PRRX2 KLF17P1 CLN8 ZNF408 DMC1 INTS3 UBXN1 TNFRSF25 IHH SPACA1 IFNA6
MTNR1A ERC2-IT1 HECTD4 ATP10B CMKLR1 IFNA2 RPL7A BAIAP2L2 IL21 TM2D1 PIK3IP1 DLGAP1 CNGB3 TLX1 ACKR2 CASS4 CCDC91 NR3C1 ZNF518A MBTPS1 ZNF419 SHOX THRA PIWIL2 PCDH11X
MUTYH SIM2 PLAC4 PLA2G3 MZF1 VENTXP1 TCP10L3 WRAP73 TBX10 GVINP1 OR7C2 GDF5 PCSK7 TNR PFKFB2 ANXA2 YIF1B CCNB2 RPL7 ENGASE SIPA1L1 MR1 DRP2 LILRB5 CIAO3
CCDC57 ICOS SYF2 GRIN2B CT55 HRH2 RHO ANKRD26 SERPINA3 CYP2F1 SLC6A5 FBXO41 YIPF4 CDX1 TMEM212 OR1A1 MC1R B3GALT1 GEMIN7 FASLG POU6F1 SMPD3 PDCD6 GNG13 NAALADL1
FOXD2 PRKCQ MIEF1 CD6 WNT8B SGCD OR2H1 ZNF235 SMARCAL1 BMP8A TMEM50A MYO1A MCF2 ATG4B OR2H2 TCF20 SLC25A4 ARL14 WDTC1 ESS2 NALF2 CASQ2 RPL37 ASB4 RRS1

Down-regulated or lower (300):
KCNJ10, LHX5, MAGEB4, CEBPB, GLRX3, LCN1, SLC2A11, INSRR, XPNPEP3, YME1L1, SLC9A2, ITGB1BP1, FIRRM, SPRED2, NEU2, RERGL, WDR62, PPFIA2, PRKAA2, HNRNPA3P1, LRRC3, STK4, RPS13, ACTB, MAP2K7,
SMC4, POU4F3, RPL24, NMT1, CHRNA6, IARS2, ROBO4, F2RL2, ATG10, CRYGC, ADRB1, PGK2, CHRNA4, E2F1, KRT36, DTYMK, MYH15, POM121L9P, KRTAP2-4, STMN3, GRK4, RORB, ZNF41, EDRF1, MLL4,
DISC1, AVPR2, DRD3, NR1I3, KRIT1, PLEKHH3, FBXW10B, PRDM16, PAX3, SPO11, H2AC15, RPL32, ZFP36, TRNAU1AP, IDS, PPP1R2C, GPR45, GTSE1, ARHGAP28, CDH20, NCAPG2, EXOG, CNOT8, NIN, TBX1,
MTNR1B, CRK, PTK2, TPI1, FAM13C, B3GALNT1, RASGRF1, ADAM18, HRH4, GNRH2, JPH2, LOC730227, FAM182B, GSC2, ACHE, ASPHD1, AMELY, RNF185, SERPINA10, PCGF2, SP3P, FFAR3, GNL3LP1, MRPS16, MAPK1,
PPP4R4, OTUD4, ACSM1, CRX, BCL2, PLK4, CDKN2D, FANCA, PRPS1L1, TFDP1, SPAM1, ATP6AP2, TSPAN2, MAML3, ACTR1A, PSG11, TDRD1, RPL23A, ADRA1D, IQCH, KCNA1, TONSL, RPL9, TUBA1B, KMT2D,
DSTYK, ADRA1A, NUDT7, UNC93A, MAST1, TPT1, STMN1, AGRP, CALM2, BTRC, GNAT1, FOXL1, BIRC5, HERC4, ADAM2, APBB1, HCRT, BOK, SLC18A3, H2BC13, FAM215A, ZNF614, TOPBP1, HOXD12, PGAM1,
LOC400084, KLHL35, CNGB1, PDS5A, AP4E1, CRACDL, KCNH1, LINC02249, TMEM59L, PPP2R5A, LBX1, ZNF484, GOLT1B, TNFRSF21, VSX1, SPATA6L, ELOVL6, LYZL6, GAS8-AS1, TEX13A, NTN3, GPR25, DSN1, MYO7B, PVT1,
PRAMEF11, MTOR, ANKRD7, CYP3A43, MIA3, MEGF9, ESRRB, SMIM2, F10, MTNAP1, RAI1, KIAA0408, TEF, ATXN7L1, MYCN, HNRNPU, CADM4, KRT32, RPL21, OPRD1, PRAMEF10, YWHAH-AS1, MCF2L2, ZXDB, GPR39,
TAS2R13, TLE1, CENPI, SULT4A1, GNAI3, POU3F2, UBE2A, IL12A, NTRK3, CADPS, GRM1, LOC220077, ADI1, BLVRA, TACR1, SF3B3, ZFP36L1, OR7E24, PEX13, PLCH1, MIP, SPATA1, C8A, NRDE2, PLK1,
RBBP9, KRT19P2, TUBA1C, LOC100131825, MMP27, APOC4, PIERCE1, ZFTRAF1, TNNI3K, EPHA5, TLL1, CTAGE11P, HNF4A, LINC00837, RPLP1, RBMXL2, PAX4, PRDM11, SMNDC1, SLC6A2, EXOSC2, WDR76, ALX3, XCR1, ABCB11,
GOLGA6A, PRKN, HMG20B, EIF5, TRPM3, LCAT, LGALS8, GLRA1, BCL2L10, DNAJC9, HSPA8, PBRM1, PADI4, UTP20, NCAPH2, HDAC2, TBC1D29P, PCDHGA11, CINP, MELK, PPP4R2, FAM149B1, C5AR2, FZR1, KCNC4,
GNAT2, ETV3, PPY2P, EIF4G2, SOX30, QPCTL, H4C7, SSTR1, ATAD2, NYX, TLX2, GNAS, BTG4, TTC21B, SYPL1, CHEK1, NCAM2, TMED10, SNTB2, SLC12A4, XYLB, PRX, MC3R, COL19A1, SOCS7

Set: PLK2 knockdown 96h HT29
